AB-46-GB72_0.1uM
Homo sapiens, Harmonizome dataset NIBR DRUG-seq U2OS MoA Box Gene Expression Profiles

Dose=0.1uM, HIV-1 inhibitor-46, N-Type Calcium Channel (Ca(v) 2.2) Blockers targeting CACNA1B (Novartis, 1144328)

Link: https://pubchem.ncbi.nlm.nih.gov/compound/1144328
Set type: drug perturbation
Association: gene-drug perturbation associations by differential expression of gene following drug perturbation
Measurement: gene expression by RNA-seq

Increased expression (13):
CSNK2B LGALS1 CDCA4 SSR4 RPS14 NDUFB11 FES RPL28 TUBA1B FAU PHPT1 VAPA RPS15

Decreased expression (17):
- SCAMP2 (secretory carrier membrane protein 2)
- HNRNPA2B1 (heterogeneous nuclear ribonucleoprotein A2/B1)
- ELAVL1 (ELAV like RNA binding protein 1)
- IMMT (inner membrane mitochondrial protein)
- SPSB1 (splA/ryanodine receptor domain and SOCS box containing 1)
- AFG3L2 (AFG3 like matrix AAA peptidase subunit 2)
- SLC7A6 (solute carrier family 7 member 6)
- SYMPK (symplekin scaffold protein)
- FLNC (filamin C)
- NCOR2 (nuclear receptor corepressor 2)
- SMG1 (SMG1 nonsense mediated mRNA decay associated PI3K related kinase)
- HLA-B (major histocompatibility complex, class I, B)
- ACO2 (aconitase 2)
- CCL3L1 (C-C motif chemokine ligand 3 like 1)
- RTN4R (reticulon 4 receptor)
- AP2B1 (adaptor related protein complex 2 subunit beta 1)
- PDCD11 (programmed cell death 11)
